Cobalt dichloride hexahydrate 24643 rat GSE51207 sample 3117
Rattus norvegicus, Enrichr library Drug Perturbations from GEO

Study: GSE51207
Set type: genes differentially expressed after treatment with a drug or compound
Resource: http://www.ncbi.nlm.nih.gov/geo/

Up-regulated or higher (262):
Ptges2, Ccn1, Mt2, Dstyk, Anxa2, Kcne4, Zfand2a, Trib3, Bnip3l, Gli4, Slpi, Ell, Abhd3, Ndrg1, Zwint, Loxl2, Sqstm1, Creb3, Aldoa, Ypel5, Ube2o, P4ha1, Whamm, Rxylt1, Egln3,
Slc7a11, Tacc2, Lgals3, Zfp703, Glyatl2, Pnpla7, Rb1cc1, Zyx, Sdf2, Maff, Zfp36l1, Zfp418, Thnsl1, Sec16a, Me1, Nploc4, Kansl2, Stbd1, Ces1f, Dnajb9, Bst2, Abcb6, Gsta5, Fzd8, Slc22a3,
Zrsr2-ps1, Ubxn4, Phf1, Emp1, Creg1, C17h6orf62-ps1, Nabp1, Afg3l2, Ubxn2a, Epm2aip1, Abhd18, Abcc4, Mocos, Bambi, Htatip2, Hspa1a, Txnrd1, Samd4a, Apln, Ndrg2, Slc17a1, Bag2, Slc30a1, Fcgr2al1, Psmd14,
Slc2a1, Tmem62, Cd59b, Slc40a1, Dnajc3, Map3k10, Abcc1, Slc22a4, Zbtb44, Tmem205, Dnajc18, Ctsd, S100a6, Aldh3b1, Tmbim1, S100a10, Ifrd1, Psmd1, Tsku, Alas1, Fbxo9, Aox1, Tspan17, Tinf2, Ang,
Gde1, Akr1b15, Vegfa, C3, Hibch, Pc, Arid3a, Dedd2, Nfil3, Cryl1, Txnl1, Vegfc, Dhrs3, Tapbp, Rnase4, Pip4p2, Prkce, Lyst, Ankrd37, S100b, Bnip3, Pdk1, Slc48a1, Aldh1l1, Klf5,
Entpd5, Id2, Ccdc181, Hspb6, DDIT4L2, Sod2, Mllt11, C13h1orf116, Crim1, Hdac4, Rnf125, Kcmf1, Ufd1, Dido1, Cbr3, Samtor, Ppp1r3c, Tpi1, Wdr45, Cebpb, Pfkl, Prrc1, Lrsam1, Selenbp1, Hspb8,
Rlf, Rnd1, Ampd3, Simc1, Arhgap10, Higd1a, Ptgr1, F3, Fosl2, Gys1, Gch1, Ero1a, Fgfbp3, Gsr, Zxdc, Jmjd6, Rex1bd, Slc3a2, Ubxn8, Angptl8, Abcc3, Ugt2b7, LOC100911961, Med15, Zfp292,
Vps37a, Lgals8, Rad52, LOC100912219, Frs3, Rab40b, Gabarapl1, Map3k1, Zfp629, Psmb3, Akr1c12, Gadd45b, Gsta3, Pla2g1b, Pgm1, Mt1a, Cym, Nsfl1c, Ddit3, Adrm1, LOC102549726, Foxq1, Psmd3, Socs6, Hivep1,
Map2k1, Saraf, Rusc1, Hmox1, Fmo1, Psmc6, Dnaaf1, Kdm3a, Pgk1, Ahnak, Mgarp, Procr, Sncg, Psmd11, Lin37, Mkln1, LOC100912996, Clip1, Gclm, Gpi, Clcf1, Fam180a, Psmd12, Pspc1, Smtnl2,
S100a11, Pygl, Cyp2e1, Plat, Slc17a3, Numbl, Fbxo30, Omd, Nampt, Dusp12, Gbe1, Cd36, Rnf113a1, Sema3b, Gdf15, Gpr146, Slc30a2, Tspo, Pir, Bhlhe41, LOC100362543, Cidea, Ces1c, Abca2, Ube2h,
Sult6b2, Gadd45g, Snx10, Dusp1, Rbm12b, Psmd7, Tcp11l2, Atf3, LOC100910406, Riok3, Psma1, Orc4

Down-regulated or lower (338):
A1I3, A2m, Abca4, Abca8a, Abcc6, Abcg3l4, Acaca, Acat2, Acot2, Acp5, Acsl5, Acsm1, Acss2, Acy1, Adam4, Afp, Agmat, Akr1b7, Aldh1b1, Aldob, Amacr, Amdhd2, Angptl3, Angptl4, Ankrd44,
Anks4b, Anpep, Anxa8, Apcs, Apeh, Apoa1, Apob, Aqp8, Arhgef26, Asf1b, Asgr1, Asl, Aunip, Azgp1, Baat, Bax, Bco1, Bdh1, Bhmt, Bin2, Bok, Bphl, C4bpa, C5, C8a,
C8b, C9, Calml4, Ca14, Card9, Casp12, Casp3, Cc2d2a, Ccdc124, Ccdc34, Ccl9, Ccne1, Ccng1, Cdca3, Cdh17, Cdhr5, Cdk2, Cdkn3, Cdo1, Cenpe, Cenpi, Cenpn, Cerk, Chdh, Chek2,
Cldn2, Clic2, Cln6, Clybl, Cntf, Coa4, Col3a1, Col8a1, Cp, Cpped1, Cpt2, Creb3l3, Cryab, Ctsc, Cxcl11, Cxcl9, Cyb5b, Cyp2b2, Cyp2b3, Cyp2c23, Cyp2d2, Cyp2t1, Cyp4a1, Cyp4a3, Dapl1,
Dbi, Dctpp1, Ddc, Dennd2b, Dhcr24, Dixdc1, Dna2, Dnph1, Dpysl2, E2f8, Ebp, Eci2, Egr1, Ehf, Elovl6, Entrep3, Etfb, Eva1a, Ezr, F10, F12, Fabp1, Fabp2, Fasn, Fbln5,
Fbp1, Fdps, Fga, Fgl1, Frmd4b, G6pc1, Gamt, Gckr, Gldc, Glod5, Glul, Gpd1, Grb14, Gtse1, Guca1b, Gusb, Gys2, HIST1H2BH, HIST1H3F, Hacl1, Hao1, Haus4, Hdc, Hebp1, Hes6,
Hexa, Hexim2, Hjurp, Hmgcs1, Hmgcs2, Hsd17b13, Hsd17b7, Htra1, Id3, Idi1, Ifitm3, Igf2bp3, Igfbpl1, Iqgap3, Itih1, Itih2, Itih3, Itih4, Itpr1, Kank4, Kynu, Lama3, Lef1, Lgals1, Lgals2,
Lgals3bp, Lipc, Palld, Tex52, LOC100364969, LOC100365070, LOC100365106, LOC100910603, LOC100910973, LOC100912222, Pgcka1, LOC501038, Mgam, LOC680097, LOC690768, Lpar6, Lrp2, Lss, Lyz2, Mansc1, Mbl2, Mboat1, Met, Ifgga2l1, Mro,
Msh3, Mtmr7, Mttp, Mvd, Mylk, Myof, Myzap, Ncoa7, Ndc80, Nedd9, Neu2, Ngef, Nme1, Nme3, Notch1, Nptx1, Nr1h4, Nrp1, Nusap1, Olah, Olfml3, Ooep, Osgep, Paqr4, Paqr8,
Parp14, Parpbp, Pclaf, Pcolce, Pdzk1, Pecr, Phf19, Pidd1, Pigr, Pik3c2g, Pla2g15, Pla2r1, Plaat3, Plac8, Plcb1, Plek2, Plg, Pola2, Proc, Psmb8, Psph, Pter, Pxmp2, Pycr3, Pzp2,
Rab13, Rad51, Rad51c, Rad54l, Rapgef4, Rbp1, Rdm1, Rfc2, C5h1orf210, RGD1306474, C5l1, Slc60a2a, Myb, Cfap126, RGD1565184, Slc23a4, Rgl2, Rgn, Rida, Ripk3, Rnase1, Ropn1l, Ros1, Rrm2, Rtp4,
Sc5d, Scd, Scrn2, Sctr, Sectm1b, Sema6a, Serpina1, Serpina11, Serpina6, Serpind1, Serpinf2, Ska1, Slc1a2, Slc1a5, Slc27a2, Slc2a2, Slc2a9, Slc39a4, Slc43a1, Slc7a7, Smlr1, Snn, Spink4, Spp2, Sqle,
Sult1a1, Tango6, Tcf19, Ten1, Tfpi, Tfr2, Tgfb3, Tgfbi, Tgm2, Tle2, Tlr1, Tm4sf20, Tm7sf2, Tmem17, Tmem176a, Tmem176b, Tmem260, Tmem37, Tmem97, Top2a, Tpmt, Trip13, Trmt10a, Ttr, Tyms,
Uox, Slc22a28, Slc22a30, Vil1, Vnn1, Vtn, Wdhd1, Wfdc21, Xiap, Zan, Zfp143, Zfp341, Zmat3
